Set: Atad2 Generalist Facilitator Atad2 Es Rnaseq Bi GSE70314 1
Species: Mus musculus
Database: Enrichr library RNAseq Automatic GEO Signatures Mouse
Study: GSE70314
Set type: genes differentially expressed between conditions of a GEO RNA-seq study

Up-regulated or higher (249):
Aacs, Abcb6, Abtb3, Acaca, Acot7, Acsl1, Acsl4, Adam19, Adamts9, Adm, Adsl, Ago2, Alg3, Apln, Atad2, Atn1, Atp13a3, Atp1a4, Atp6v0e2, B4galt1, Brpf3, Bsdc1, Cad, Camta1, Castor1,
Cbs, Ccnd2, Ccs, Cdk5r2, Cdkn1c, Cenpm, Cgas, Chga, Chsy1, Cmklr1, Cntfr, Coro6, Cphx1, Cpne5, Cpsf4l, Crabp2, Dact1, Deptor, Dimt1, Dlk1, Dnpep, Dock5, Eaf1, Echdc2, Eef1e1,
Emc4, Emp3, Enpp2, Ephx2, Ergic1, Esyt1, Fads2, Fam53b, Fam72a, Fam98a, Fasn, Fdps, Fermt3, Fgd1, Fgf15, Fgfr3, Fgr, Fkbp5, Fkbp9, Fst, Fstl3, Gadd45g, Galnt9, Gap43, Gatad2a,
Gca, Gjb3, Gk, Gm10036, Gm10045, Gm10146, Gm10259, Gm10709, Gm12537, Gm13167, Gm14434, Gm2423, GM28048, Gm28437, Gm29797, Gm3625, Gm45140, Gm5884, Gm7206, Gm7336, Gm7384, Gnptab, Gpt2, Grik3, Gstp1,
Hccs, Hmcn2, Homer3, Hpcal1, Hras, Ifitm1, Ighmbp2, Ina, Inhbb, Isyna1, Itga1, Itgb4, Jade2, Jak3, Kazn, Kctd15, Kdelr2, Kdm2b, Kdm6b, Kifc3, Kiss1, Kit, Klhl21, Klhl30, Kremen1,
Larp1, Larp1b, Lat, Ldlr, Macroh2a1, Mef2d, Mfsd12, Mob3a, Mob4, Mt1, Mt2, Mt3, Mtfp1, Mthfd2, Mvk, Mycn, Mylpf, Myo19, Nanos3, Nfatc2ip, Ngfr, Nme2, Npc2, Npm3, Npnt,
Nptxr, Nr2c2ap, Oas1a, Pam16, Pax6, Pcdh1, Pde4a, Pdxk, Pfkm, Pgk1-rs7, Pik3cd, Pip4k2b, Plch2, Plcxd1, Plk3, Plp2, Pold2, Polr2c, Ppard, Ppm1f, Ppp1r2-ps4, Prdm12, Prr12, Ptpn6, Pycr2,
Qdpr, Rab3a, Rab40c, Rab6b, Rapgef1, Rasa3, Rasgrp2, Rasl10b, Rcc1, Rgma, Ric8b, Ring1, Rnf145, Rnf149, Rpl27, Rps12-ps4, Rps2-ps6, Rragb, Rrp7a, Sall3, Scd1, Scd2, Sec13, Sec31a, Sfmbt2,
Shisa6, Siah2, Sik1, Dda1, Slc20a1, Slc25a25, Slc28a1, Slc29a1, Slc30a2, Slc5a11, Slc6a6, Slc7a1, Slc7a5, Sms, Snx9, Srm, Stard4, Tbc1d9, Tecr, Tex14, Tfap2c, Tgfbr3, Tigar, Tkt, Tmcc2,
Tmem14c, Tmem179, Tmem230, Tmem263, Tns3, Tpst2, Trp73, Ttyh2, Ubb-ps, Ugcg, Unc5a, Vim, Vrtn, Wasf3, Whrn, Xkr5, Xkr8, Ybx3, Zbed3, Zbtb45, Zc3h12a, Zdhhc8, Zfpm1, Zyg11a

Down-regulated or lower (250):
2310022B05Rik, Abcb5, AC123873.1, AC132444.6, AC168977.1, Acap2, Actg1, Adnp, Agap2, Alyreffm13, Alyreffm14, Alyreffm15, Alyreffm16, Alyreffm17, Amd-ps3, Arap2, Arhgap1, Arhgef12, Atf2, Atp12a, Atp6v1d, B4galt5, Bbs10, Bend3, Bex1,
Bex3, Brd7, Cacul1, Carhsp1, Cbx3-ps4, Ccn1, Ccser1, Cdkl5, Cebpa, Cebpg, Cfl2, Clint1, Coch, Cox11, Creb3l2, Crebrf, Crebzf, Ctnnb1, Cwc22rt1, Cwc22rt2, Cwc22rt4, Cwc22rt5, Cwc22rt6, Cwc22rt7, Dcdc2c,
Dcun1d3, Dcun1d4, Ddx3x, Ddx3y, Dnajb1, Dnph1, Dtwd1, Duxbl1, Egr1, Eif1ad10, Eif1ad13, Eif1ad3, Eif1ad6, Eif1ad7, Eif1ad8, Eif4a3l1, Eif4a3l2, Emc2, Epop, Eps15, Erc1, Exoc4, Flt4, Fnbp1l, Frmd8,
Gabarap, Gbp2, Gbp2b, Gbp3, Gfpt2, Gga2, Glcci1, GM10720, Gm10780, Gm11839, Gm12183, Gm12626, Gm13034, Gm13136, GM14790, Gm15127, Gm18765, Gm2058, GM21293, GM21750, GM21962, Gm2541, Gm42669, Gm42857, Gm45038,
Gm4782, Gm4971, Gm5117, Gm5989, Gm6189, Gm8038, Gnpda1, Golga7, Gosr2, Gpbp1l1, Gpd1l, Grk1, Gtf2e1, H2ac12, Hmbox1, Hoxa2, Iars1, Id1, Id2, Itgb8, Kcns3, Kif5c, Klf2, Klf3, Klhl24,
Klhl28, Lasp1, Ldah, Leprot, Litaf, Lrp11, Lrrc1, Lrrc49, Lysmd3, Map10, Mapk1, Mat2b, Mdfic, Metap1, Mfn1, Mier1, Mmgt1, Psap, Myh3, Nab2, Nagpa, Nfs1, Nop10, Nrp2, Pals1,
Papolb, Pcdha9, Pcsk1, Pdha2, Phip, Pign, Piwil2, Piwil4, Plbd2, Pom121, Pramel3c, Pramel40, Prdx3, Prkcq, Pttg1ip, Pus3, Pwwp4a, Rab5a, Reg2, Rerg, Rfc3, Rfk, Rhoc, Rnf103, Rngtt,
RP24-351P7.8, Rps6ka3, Satb1, Sde2, Septin11, Sh3bgrl3, Shld2, Sike1, Sinhcaf, Slc25a20, Slc30a1, Slc35a4, Slc35a5, Slc9a6, Slfn3, Sox3, Sox4, Spag16, Spats2, Speer4e2, Sptlc1, Srxn1, Stra8, Sumf1, Susd6,
Sycp1, Sypl1, Syt11, Tab2, Taf1, Taf9b, Tbl1xr1, Tcf12, Tchh, Tcn2, Tcstv2b, Tcstv5a, Tcstv6a, Tdpoz9-ps1, Tead2, Tek, Tex11, Tfb2m, Tgoln1, Tmem64, Tmem72, Tnfrsf22, Tnfrsf23, Tor1b, Tpm4,
Trmt11, Tsen34, Tspan9, Tulp4, Uhmk1, Uqcrfs1, Usp17lb, Usp17lc, Usp17ld, Uspl1, Vasp, Vgll3, Vps4b, Vti1b, Wdr37, Wdr77, Wtip, Xpo7, Zfp36l1, Zfp932, Zscan4a, Zscan4c, Zscan4d, Zscan4e, Zscan4f
